Valsartan-1000 mg/kg in Corn Oil-Rat-Kidney-5d
Rattus norvegicus, Enrichr library DrugMatrix

Set type: genes differentially expressed in rat or human cells and tissues after a compound
Resource: https://ntp.niehs.nih.gov/drugmatrix/

Up-regulated or higher (305):
Abcc2, Acaa1b, Acta2, Adamts1, Adprs, Adss2, Afg3l2, Akr1a1, Akr7a3, Aldh3a2, Ankrd13c, Anxa1, Apoe, Arf4, Arfgap3, Arl2bp, Arl8b, Atg101, Atp1b1, Atp2b1, Atp5f1d, Atp5mc1, Atp5mc3, Azi2, B3GNT1,
Bag2, Bcas2, Bckdhb, Bri3, Bsg, Btg2, Bzw1, Calml4, Card19, Cavin2, Cavin3, Ccdc17, Ccdc47, Ccn2, Cd63, Cd74, Cdc42, Cdc50a, Cdh1, Cdv3l1, Cert1, Cib1, Cipc, Cldn3, Cndp1,
Col6a3, Commd8, Comt, Cox7a2l, Cpt1a, Crb3, Cryab, Cryz, Csrp1, Cstb, Ctla2a, Ctnnal1, Ctsl, Cul3, Cxcl12, Cxxc5, Cyp2e1, Dab2ip, Ddc, Ddi2, Ddx27, Ddx6, Decr1, Degs1, Diaph1,
Dnaja2, Dnajb9, Dpp4, Dpp7, Dsp, Dstn, Dusp7, Dync1i2, Dync1li2, Dynll2, Efr3a, Eif2s1, Eif4a1, Eif5, Eif5b-ps1, Emc3, Epcam, Eps8, Etf1, Etnk1, Exosc7, Ezr, Fam120a, Fbln5, Fhl1,
Fibp, Fkbp5, Gars1, Gclc, Gda, Gdi2, Grem1, Gspt1, Gsta2, Gstm1, Gstp1, Gstt3, Habp4, Hao2, Hbp1, HIAT1, Hip1, Hipk1, Hmgn1, Hmgn3, Hmox1, Hnrnpa1, Hnrnpk, Hnrnpm, Hprt1,
Hspa5, Hspe1, Iars1, Immt, Ipo7, Itm2c, Itprid2, Jade1, Jun, Kctd1, Klf6, Laptm4b, Larp4b, Lcn2, Ldha, Ldhal1, Litaf, Lman1, Lmbrd1, LOC120101643, LOC302085, Lrpap1, Lsm14a, Ltbp4, Lypla1,
Manba, Map3k12, Map4k3, Mat2b, Mecom, Mgll, Mgp, Mgst1, Mier1, Minpp1, Mrfap1, Mrpl28, Mrpl43, Mrps7, Mxd4, Myh9, Nap1l4, Ndufb10, Ndufb11, Nedd4l, Nek6, Nek9, Nfe2l2, Ninj1, Nit1,
Npm1, Nsmaf, Nsun2, Odc1, Pacc1, Palm2akap2, Pan3, Pcbp1, Pdcd6ip, Pdia3, Per1, Pex11a, Pitpnb, Plau, Plcg1, Plekha1, Plpp2, Pnpla2, Ppfia4, Ppfibp1, Ppp2ca, Ppp2cb, Ppp2r1b, Ppp3r1, Prdx1,
Prps1, Prr14l, Psat1, Psma4, Psmd2, Psmd5, Ptpn11, Pttg1ip, Puf60, Purb, Rab5if, Rad23b, Rbm39, Rbm8a, Reep6, Ren, Rfwd3, RGD1563521, RGD1564906, Rmi1, Rnf10, Rnf5, Rnps1, Rpl10, Rpl23,
Rpp14, Rps10, Rps11, Rps20, Rps6, Rraga, RT1-Da, Rtl8a, Rufy1, Sdcbp, Sec11a, Secisbp2l, Septin4, Sertad2, Sf3b2, Sike1, Slc31a2, Slc38a2, Slc3a1, Slc6a8, Slc7a12, Snrpb, Snw1, Snx5, Sparc,
Spon1, Spp1, Spsb1, Sptbn1, Sptlc1, Srsf5, Srxn1, Ssr2, Stat3, Stmn1, Sulf2, Sult1c2a, Tagln, Tagln2, Taldo1, Tes, Tgm2, Thap12, Tjp2, Tmed10, Tmed2, Tmed9, Tmem127, Tmem252, Tmem43,
Tnfrsf12a, Tns1, Tpm4, Trim28, Trir, Tsc22d1, Tsc22d4, Tspan3, Ttc1, Txn1, Txnip, Uba2, Ube2b, Ube2g2, Ube2j2, Ube2z, Ugdh, UGT1A6, Uhrf2, Uso1, Usp5, Vdac2, Vdac3, Wbp2, Wdr1,
Wsb2, Xylb, Ywhah, Zfp36l1, Zfp598

Down-regulated or lower (295):
Abhd14b, Abhd17c, Acadm, Acads, Acat1, Acox1, Acsl4, Acy1, Adh1c, Adora3, Auh, Agpat1, Agxt2, Ahcy, Alad, Amacr, Anp32e, Anpep, Apcs, Apoo, Aqp7, Atp5f1a, Atp5mc2, Atp5mf, Atp5pb,
Atp5po, Atp6v0e2, Atp6v1c1, Bach1, Banf1, Bkgd, Bmal1, Bola1, Bola3, Calb1, Calm2, Camk2n1, Ccni, Cdip1, Cdo1, Cela1, Ces1c, Cfl1, Cggbp1, Chchd3, Chpt1, Chst10, Cib2, Cisd3, Clcn1,
Clpx, Cltrn, Cmbl, Col4a1, Commd9, Copa, Copg1, Coq7, Cox7b, Crtap, Csad, Ctdsp1, Cyb5b, Cycs, Cyp4a8, Dao, Dcn, Dcxr, Defb1, Dgkg, Dio1, Dmgdh, Dusp2, Dynll1, Echs1,
Eci3, Egf, Espn, Etfb, Fah, Fahd1, Fam20c, Fbp1, Fh, Fmc1, Fmo1, Fmo3, Fn3k, Fth1, Fuca1, Fuom, Fxyd2, G0s2, G6pc1, Galnt11, Gatm, Gc, Gclm, Ghdc, Glb1,
Gldc, Glod5, Gng13, Gprc5c, Gpx3, Grhpr, Gss, Gsta3, Gucy1b2, Guk1, H1f0, Haao, Hacl1, Hadh, Herpud1, Hnmt, Hoga1, Hpn, Hsbp1, Iah1, Ibsp, Id2, Id3, Idh3g, Igfbp5,
Ing4, Ivns1abp, Kcna2, Khk, Kiaa1191, Kifc1, Pnp, Kmt5a, Lactb2, Lamp1, Lamtor1, Ldhb, Ldhd, LOC100910973, LOC103690178, Lrp2, Luc7l2, Lyz2, Macrod1, Manf, Map2k5, Mcee, Mcrip2, Mdh2, Mgat3,
Mif, Mmp14, Mpc1, Mpst, Mrpl15, Mrps25, Mrps35, Msrb1, Mtarc2, Naxe, Ncbp1, Ndufa3, Ndufb5, Ndufb7, Ndufb8, Ndufs2, Nek7, Nherf1, Nipsnap1, Nit2, Nlgn2, Nme2, Nnt, Nptxr, Nr1h4,
Nrep, Oplah, Osgin1, Pabir1, Pah, Papss1, Pccb, Pck1, Pde6d, Pdzk1ip1, Pex5, Pfdn1, Pgam1, Pgap6, Pgcka1, Phpt1, Pklr, Plpbp, Popdc2, Ppp1ca, Ppp1cc, Ppp1r1a, Ppp1r1b, Prdx2, Prodh2,
Prph, Prr14, Prss8, Prxl2b, Psme1, PTHR1, Pts, Pxmp4, Pyroxd2, Rab11fip3, Rab29, Rap1gap, Rbbp7, Rbp1, RGD1565889, Rida, Rin2, Rnf130, Rpl29, Rpl32, Rps15, Rps17, Rps3a, Rpsa, Rreb1,
Rrp7a, S100a1, Samm50, Scnm1, Scoc, Sdc2, Sdhb, Sdhd, Selenop, Sephs2, Sert1, Sft2d2, Sgta, Shmt2, Slc13a2, Slc16a1, Slc22a12, Slc22a18, Slc22a2, Slc22a5, Slc25a10, Slc25a25, Slc25a3, Slc25a30, Slc27a2,
Slc37a4, Slc39a8, Slc6a18, Slc7a7, Slco1a1, Slco1a8, Smad5, Smagp, Smpd1, Snx3, Sod1, Sostdc1, Sox18, Spp2, Tacr1, Tceal9, Tcp1, Tff3, Tfrc, Thap4, Thnsl2, Timm13, Tmem14c, Tmem150a, Tmem167b,
Tmem256, Tmlhe, Tpt1, Trappc6a, Tst, Uap1l1, Ubqln4, Ufsp2, Ugp2, Umod, Upb1, Uqcrh, Urod, Usp3, Vkorc1, Vmp1, Vps29, Vps51, Wapl, Washc3
